Mirabegron
Homo sapiens, Enrichr library Proteomics Drug Atlas 2023

Set type: proteins whose abundance changes after treatment with a compound
Resource: https://www.nature.com/articles/s41587-022-01539-0

Up-regulated or higher (146):
BBS4, CMC1, SPATA2, RPS28, NOS3, CTSA, COQ10B, OIP5, LEPROTL1, HECW1, HELB, RCOR2, LIMA1, NCKAP1L, MTHFD2L, CENPI, MOCS2, S100PBP, ADARB1, HLA-F, FIZ1, ACSL6, PXDN, NARF, ZNF263,
ZDHHC2, LIFR, HERPUD1, DNA2, ITPK1, TPM4, IKZF5, PIP4P2, PLA2G12A, TWF1, ARHGEF19, MKRN1, SLC39A3, ZNF268, ATXN7L3B, TTC17, PVR, PEX26, IPPK, EREG, INPP5J, RCAN1, PRRX2, ARHGAP22, MID2,
TRIM44, MIER3, F3, PTP4A2, SLC2A1, FAM133A, ZNF593, CCNB1, ADGRE2, SULF2, FAIM, ABCB1, FCHSD2, HIF1A, PPP1R13B, ARHGEF37, MCM2, WSB1, SOX7, DIXDC1, CEP63, SEMA6B, MAST1, CEP104, SETD5,
RPP21, VSIR, SIMC1, SPRED1, KPNA2, COX19, CUBN, CRY2, SLC10A4, ZNF714, GPATCH3, SPICE1, PPP2R2B, PDP2, KIAA0586, PEX7, ABCF2, CMTM6, TBP, KPTN, ERMARD, KLHL21, RBMXL3, B3GALNT1, ZNF57,
SKIL, MVB12B, TMEM64, POLR2K, CFL2, NFKBIE, ABHD4, KDM2B, SHB, ZBTB39, RBMX2, ADGRF1, LANCL3, KRTCAP3, CRABP2, JMJD8, ALG3, ACVR2A, PLEKHB2, KLHL24, PRXL2A, KCTD20, TXNL4B, HES1, ETS2,
ZNF567, RASSF2, MICOS10, TSPYL2, RARG, GGT1, STARD4, CPLANE1, DOHH, NAA50, PDE5A, PRDM11, RAD54L, RUNX2, DDX4, SP110, ARHGEF39, ZNF175, LRP4, TGFB1I1, ARL6IP1

Down-regulated or lower (144):
- ADCY10 (adenylate cyclase 10)
- ADIPOR1 (adiponectin receptor 1)
- AGPAT4 (1-acylglycerol-3-phosphate O-acyltransferase 4)
- ANTXR2 (ANTXR cell adhesion molecule 2)
- AP1AR (adaptor related protein complex 1 associated regulatory protein)
- ARG2 (arginase 2)
- ARMC7 (armadillo repeat containing 7)
- ARPP19 (cAMP regulated phosphoprotein 19)
- AURKAIP1 (aurora kinase A interacting protein 1)
- B3GALNT2 (beta-1,3-N-acetylgalactosaminyltransferase 2)
- C4BPA (complement component 4 binding protein alpha)
- C7 (complement C7)
- CALB2 (calbindin 2)
- CAVIN2 (caveolae associated protein 2)
- CBR1 (carbonyl reductase 1)
- CDKN1A (cyclin dependent kinase inhibitor 1A)
- CDKN3 (cyclin dependent kinase inhibitor 3)
- CFAP58 (cilia and flagella associated protein 58)
- CHCHD4 (coiled-coil-helix-coiled-coil-helix domain containing 4)
- COX5B (cytochrome c oxidase subunit 5B)
- CYP4V2 (cytochrome P450 family 4 subfamily V member 2)
- DERPC (DERPC proline and glycine rich nuclear protein)
- DMWD (DM1 locus, WD repeat containing)
- DOCK4 (dedicator of cytokinesis 4)
- ENO1 (enolase 1)
- ENPP5 (ectonucleotide pyrophosphatase/phosphodiesterase family member 5)
- ERO1B (endoplasmic reticulum oxidoreductase 1 beta)
- EVL (Enah/Vasp-like)
- FAM13A (family with sequence similarity 13 member A)
- FCHO1 (FCH and mu domain containing endocytic adaptor 1)
- FGA (fibrinogen alpha chain)
- FN1 (fibronectin 1)
- GABARAPL1 (GABA type A receptor associated protein like 1)
- GALNT13 (polypeptide N-acetylgalactosaminyltransferase 13)
- GALT (galactose-1-phosphate uridylyltransferase)
- GAS2L1 (growth arrest specific 2 like 1)
- GATC (glutamyl-tRNA amidotransferase subunit C)
- GEMIN8 (gem nuclear organelle associated protein 8)
- GREB1 (growth regulating estrogen receptor binding 1)
- GRHL1 (grainyhead like transcription factor 1)
- GSKIP (GSK3B interacting protein)
- GZF1 (GDNF inducible zinc finger protein 1)
- HMGCR (3-hydroxy-3-methylglutaryl-CoA reductase)
- HMGN4 (high mobility group nucleosomal binding domain 4)
- IGFBP3 (insulin like growth factor binding protein 3)
- IGFBP5 (insulin like growth factor binding protein 5)
- KBTBD11 (kelch repeat and BTB domain containing 11)
- KMT2B (lysine methyltransferase 2B)
- KRT8 (keratin 8)
- LAMA3 (laminin subunit alpha 3)
- LAMTOR4 (late endosomal/lysosomal adaptor, MAPK and MTOR activator 4)
- LARGE2 (LARGE xylosyl- and glucuronyltransferase 2)
- LGALS3 (galectin 3)
- LRP11 (LDL receptor related protein 11)
- LYPLA2 (lysophospholipase 2)
- LYSMD1 (LysM domain containing 1)
- MARCKSL1 (MARCKS like 1)
- MCOLN1 (mucolipin TRP cation channel 1)
- MED31 (mediator complex subunit 31)
- MED7 (mediator complex subunit 7)
- MED8 (mediator complex subunit 8)
- MEGF8 (multiple EGF like domains 8)
- MFAP3 (microfibril associated protein 3)
- MIEN1 (migration and invasion enhancer 1)
- MRPS18A (mitochondrial ribosomal protein S18A)
- NDOR1 (NADPH dependent diflavin oxidoreductase 1)
- NDUFS4 (NADH:ubiquinone oxidoreductase subunit S4)
- NDUFS6 (NADH:ubiquinone oxidoreductase subunit S6)
- NIPSNAP3A (nipsnap homolog 3A)
- NKAPD1 (NKAP domain containing 1)
- NOL3 (nucleolar protein 3)
- NPDC1 (neural proliferation, differentiation and control 1)
- NPHP1 (nephrocystin 1)
- NR4A2 (nuclear receptor subfamily 4 group A member 2)
- NUCB1 (nucleobindin 1)
- NUCB2 (nucleobindin 2)
- OGFOD3 (2-oxoglutarate and iron dependent oxygenase domain containing 3)
- ONECUT3 (one cut homeobox 3)
- PAH (phenylalanine hydroxylase)
- PCBD1 (pterin-4 alpha-carbinolamine dehydratase 1)
- PCMTD1 (protein-L-isoaspartate (D-aspartate) O-methyltransferase domain containing 1)
- PCSK9 (proprotein convertase subtilisin/kexin type 9)
- PDE4DIP (phosphodiesterase 4D interacting protein)
- PEX19 (peroxisomal biogenesis factor 19)
- PFDN4 (prefoldin subunit 4)
- PHPT1 (phosphohistidine phosphatase 1)
- PLAAT3 (phospholipase A and acyltransferase 3)
- PLEKHA3 (pleckstrin homology domain containing A3)
- POLR2M (RNA polymerase II subunit M)
- PRMT2 (protein arginine methyltransferase 2)
- PRMT6 (protein arginine methyltransferase 6)
- PSME1 (proteasome activator subunit 1)
- RNASE4 (ribonuclease A family member 4)
- RNF13 (ring finger protein 13)
- RNF17 (ring finger protein 17)
- RNF185 (ring finger protein 185)
- RTN2 (reticulon 2)
- S100A14 (S100 calcium binding protein A14)
- SCYL3 (SCY1 like pseudokinase 3)
- SERF2 (small EDRK-rich factor 2)
- SET (SET nuclear proto-oncogene)
- SF3B5 (splicing factor 3b subunit 5)
- SLC19A2 (solute carrier family 19 member 2)
- SLC25A44 (solute carrier family 25 member 44)
- SLC35A5 (solute carrier family 35 member A5)
- SLC35F3 (solute carrier family 35 member F3)
- SLC35F6 (solute carrier family 35 member F6)
- STMN1 (stathmin 1)
- SUCO (SUN domain containing ossification factor)
- SUPT3H (SPT3 homolog, SAGA and STAGA complex component)
- TAF1L (TATA-box binding protein associated factor 1 like)
- TFDP2 (transcription factor Dp-2)
- TIMM8A (translocase of inner mitochondrial membrane 8A)
- TINAGL1 (tubulointerstitial nephritis antigen like 1)
- TLE5 (TLE family member 5, transcriptional modulator)
- TM7SF3 (transmembrane 7 superfamily member 3)
- TMC4 (transmembrane channel like 4)
- TMCC1 (transmembrane and coiled-coil domain family 1)
- TMEM102 (transmembrane protein 102)
- TMEM192 (transmembrane protein 192)
- TMEM200A (transmembrane protein 200A)
- TMEM94 (transmembrane protein 94)
- TMSB10 (thymosin beta 10)
- TNFRSF10B (TNF receptor superfamily member 10b)
- TNFRSF21 (TNF receptor superfamily member 21)
- TNK2 (tyrosine kinase non receptor 2)
- TPM1 (tropomyosin 1)
- TPM4 (tropomyosin 4)
- TTN (titin)
- UBQLN4 (ubiquilin 4)
- UQCRH (ubiquinol-cytochrome c reductase hinge protein)
- UQCRQ (ubiquinol-cytochrome c reductase complex III subunit VII)
- VAV1 (vav guanine nucleotide exchange factor 1)
- XRCC5 (X-ray repair cross complementing 5)
- ZBTB47 (zinc finger and BTB domain containing 47)
- ZBTB6 (zinc finger and BTB domain containing 6)
- ZDHHC23 (zDHHC palmitoyltransferase 23)
- ZMAT5 (zinc finger matrin-type 5)
- ZNF22 (zinc finger protein 22)
- ZNF274 (zinc finger protein 274)
- ZNF275 (zinc finger protein 275)
- ZNF524 (zinc finger protein 524)
- ZNF566 (zinc finger protein 566)
- ZNF623 (zinc finger protein 623)
